GSE231745 1 V 0 VENETOCLAX HUMAN
Homo sapiens, Enrichr library RummaGEO DrugPerturbations 2025

Study: GSE231745
Set type: genes differentially expressed after treatment with a drug or compound
Resource: https://rummageo.com/

Up-regulated or higher (714):
ABCD1, ACER2, ACP7, ADAM11, ADAM20, ADCY5, ADGRF3, ADIG, ADRA2A, AFF4, AHRR, AJUBA, AKAP17A, AKAP8L, ALDH8A1, ALDOB, ALG11, ALKAL2, ALOX12, ALPK3, AMACR, AMMECR1L, AMT, ANKDD1B, ANKFY1,
ANKRA2, ANKRD11, ANKRD53, AOC2, AP2B1, AP3S2, AP5Z1, APCDD1L, APOLD1, APOM, AREL1, ARHGEF3, ARHGEF33, ARID4A, ARR3, ARSG, ASB6, ASB7, ATF3, ATG13, ATG16L2, ATXN1L, ATXN7, B3GNT4, BAAT,
BAG3, BAG4, BCAP31, BCL2L13, BCO2, BEAN1, BET1L, BICD2, BLCAP, BMAL1, BNIPL, BOD1L1, BRD2, BTBD18, BTG2, C12orf60, C12orf76, C15orf40, C1orf50, C1QTNF4, C1R, C22orf23, C6orf163, C9orf85, CALB1,
CAMK2B, CBL, CCDC102B, CCDC144A, CCDC174, CCDC183, CCDC194, CCDC92, CCNL1, CCNL2, CCS, CD160, CD200R1, CDPF1, CDRT15, CDS2, CEMIP2, CERT1, CFAP43, CFAP70, CFAP96, CHMP2A, CHPF2, CHRD, CIMAP1A,
CLDN6, CLEC2A, CLEC5A, CLK3, CMTR1, CMYA5, CNIH3, CNOT4, CNTN2, COA5, COG4, COG8, COL11A2, COL5A2, COQ6, CPEB4, CPSF6, CPT2, CRACR2B, CREBRF, CRY2, CRYGS, CSNK1G1, CSRNP2, CTDP1,
CTNND1, CTSK, CTSO, CTTNBP2NL, CUL7, CYGB, CYP27A1, CYP4V2, DCP1A, DCTN1, DCUN1D2, DCUN1D3, DDX39B, DGKA, DHDDS, DHH, DHX8, DIABLO, DIP2A, DISP1, DMRTC1B, DNAAF1, DNAAF9, DNAI4, DNAJC16,
DNM3, DNPEP, DPF2, DRP2, DSCAM, DTWD1, DUSP8, DUXB, DYNC1LI2, DYNC2I1, DYNLT1, EAF1, EEFSEC, EFCAB5, EFEMP2, EFHB, EHHADH, EIF4ENIF1, ELAC1, ELAPOR1, ELMOD3, ERMARD, ERVW-1, ESAM, ESRP2,
ETDA, EXOC1, EXOC3L2, EXOC4, FAF2, FAM120AOS, FAM120C, FAM131B, FAM149B1, FAM168A, FAM170A, FAM174A, FAM209A, FAM219B, FAM220A, FAM222B, FAM229A, FAM53C, FAN1, FASN, FBXL8, FBXO10, FBXO11, FBXO31, FBXO42,
FBXW4, FBXW7, FBXW8, FCGBP, FDXR, FHDC1, FHIP1B, FILIP1L, FKBP14, FLACC1, FOXJ3, FPGT-TNNI3K, FREY1, FRMD8, FSTL1, FXR2, GABBR1, GAL3ST4, GAN, GATAD1, GCC1, GCM1, GCNA, GDF7, GDPD2,
GGCX, GIGYF2, GJB4, GJB5, GLS2, GLYR1, GNAT2, GNMT, GOLGA1, GOLGA8B, GOLGB1, GOSR2, GP1BA, GPAA1, GPATCH2L, GPATCH3, GPBP1L1, GPR107, GPR6, GPR75-ASB3, GPRASP1, GPRASP2, GRK2, GSTCD, GTF2IRD2B,
GUCA1B, H2AB2, HAPSTR1, HMBOX1, HMGCL, HOMEZ, HPS1, HSPA2, HYKK, IGIP, IL37, ILRUN, IMPG2, IRGQ, IST1, ITCH, ITIH2, ITPRIP, JSRP1, KANSL2, KCTD10, KCTD13, KCTD14, KCTD16, KCTD5,
KIF3B, KLF9, KRABD2, KRABD5, KRCC1, KRT40, LASP1NB, LCN9, LEAP2, LEFTY1, LEPROT, LIG4, LIPJ, LMBR1L, LRGUK, LRRC37A3, LRRC39, LRRC41, LRRC51, LRRN2, LRRN4, LSMEM1, LTB, LVRN, LY6G5B,
MAFG, MAOA, MAP1LC3BP1, MAP3K12, MAPK13, MAPK8IP1, MAPK8IP2, MAPK8IP3, MARK2, MASP2, MBD5, MCC, MCPH1, MECP2, MED15, MFAP3, MGAM, MGARP, MGRN1, MIA, MIB2, MICA, MINDY3, MIURF, MKRN2,
MMP11, MN1, MOG, MON2, MORN1, MOSMO, MPG, MPHOSPH8, MSANTD2, MSS51, MTERF4, MTHFR, MTMR3, MTNAP1, MUC20, MXD1, MYH15, NAA60, NADSYN1, NAPB, NAXD, NCOA3, NDST2, NEK11, NFAT5,
NHLH1, NIPSNAP1, NISCH, NKIRAS2, NME1-NME2, NNAT, NOSTRIN, NOTCH1, NPIPA3, NPW, NR4A3, NR5A1, NRBF2, NRN1L, NT5E, NUDT11, NUDT17, NUDT6, NUFIP2, NUMB, NUTM2E, NUTM2G, OAZ3, OOEP, OR11H4,
OR1I1, OR2B6, OR52B6, ORAI3, OSBPL10, OTUD5, OVGP1, OXSR1, P2RX1, P4HTM, PANK2, PAPSS2, PAQR6, PARP6, PARS2, PCDHGC4, PCDHGC5, PCIF1, PCMTD1, PCYT1A, PDPK1, PDPR, PDZD2, PDZK1, PEX13,
PHKG1, PHLDB3, PHRF1, PIDD1, PIP4K2C, PIP5KL1, PIWIL2, PLEKHD1, PLEKHM1, PLEKHM2, PLGLB2, PLK3, PLLP, PLPBP, PLXNA3, PLXNB2, PNLDC1, POGZ, POLH, POLI, POLR2A, POPDC2, PPAN-P2RY11, PPARD, PPP1R15A,
PPP1R18, PPP2R3A, PPP6R2, PRB2, PRCD, PRDM2, PRKAB1, PRKRIP1, PROC, PRODH, PRR18, PRRC2B, PRRT3, PRSS37, PSKH1, PSPN, PTCHD4, PYM1, RAB38, RAB42, RAB5A, RABGAP1, RABL2A, RAD54L2, RANBP10,
RARRES1, RBBP6, RBM15, RBM33, RBM48, RBPMS, RC3H2, RETREG3, RFPL1, RFX7, RGS20, RGS5, RHBDD2, RHCE, RHOC, RIC1, RIPK1, RND2, RNF11, RNF111, RNF146, RNF166, RNF185, RNF212B, RNF39,
RPRD2, RPS6KA1, RPS6KB2, RUBCN, SAMD4B, SAP30BP, SARM1, SAXO4, SBSN, SCAF1, SCNN1A, SCRT1, SDCBP2, SEC14L2, SEC31B, SEMA4G, SERINC1, SERTAD1, SERTAD3, SETD5, SGK3, SH2B1, SHARPIN, SHLD1, SIRT7,
SLC13A3, SLC13A4, SLC20A2, SLC22A13, SLC22A14, SLC22A23, SLC25A18, SLC35A2, SLC35E3, SLC39A13, SLC39A2, SLC39A9, SLC51A, SLC5A2, SLC61A1, SLC6A6, SLU7, SNED1, SNIP1, SNPH, SNX19, SNX21, SNX32, SPATA31G1, SPDYA,
SPMIP6, SPSB3, SPTBN5, SPTY2D1, SREBF2, SRSF12, SRSF4, SSH3, STAM, STK10, STRN4, STX16, STX5, SUPT6H, SURF1, SUSD6, SYNE4, SYNJ1, TADA2B, TAF12, TAF3, TAGLN3, TAS2R38, TAS2R9, TBC1D13,
TBC1D20, TBC1D8, TBCC, TBP, TBX19, TCF7L1, TECTA, TEP1, TEPSIN, TERF2, TEX29, TFAP2E, TFIP11, TG, TGFBR2, TGFBRAP1, THAP10, THRAP3, THSD1, TIGAR, TIGD1, TIGD6, TLL2, TMC2, TMED4,
TMED6, TMEM115, TMEM127, TMEM129, TMEM175, TMEM179B, TMEM187, TMEM222, TMEM225B, TMEM231, TMEM43, TMPRSS5, TNF, TNFAIP1, TNFRSF10B, TNFRSF10C, TNFRSF13C, TNFSF9, TNIP2, TNKS, TNNC2, TNS2, TNXB, TOB1, TP53I3,
TP53INP1, TPD52L1, TPH1, TRAF6, TRAPPC6A, TRIM4, TRIM8, TRIOBP, TSC1, TSC2, TSC22D2, TSPYL1, TSSK3, TTC21A, TTLL11, TTPAL, TUBA8, TUBGCP6, TZMP1, UBOX5, UCN, UNC119B, USP2, USP4, UTY,
VAMP1, VAMP5, VCF1, VCPIP1, VPS16, VPS26C, VPS33B, VPS37B, VPS39, VPS53, VPS9D1, VSIG4, VTI1A, VTN, VWA3A, VWCE, WASL, WBP1, WDR20, WDR27, WDR33, WDR45B, WIPF2, WNT8B, XPA,
XPC, XRRA1, YKT6, YTHDF1, ZAR1, ZBED1, ZBED4, ZBTB34, ZBTB39, ZBTB43, ZC2HC1C, ZC3H7A, ZFAND3, ZFPM1, ZFYVE27, ZKSCAN1, ZKSCAN2, ZKSCAN5, ZKSCAN8, ZMAT3, ZNF106, ZNF160, ZNF18, ZNF224, ZNF227,
ZNF25, ZNF268, ZNF304, ZNF333, ZNF34, ZNF383, ZNF419, ZNF425, ZNF436, ZNF500, ZNF547, ZNF549, ZNF555, ZNF561, ZNF564, ZNF580, ZNF595, ZNF597, ZNF623, ZNF699, ZNF707, ZNF768, ZNF773, ZNF778, ZNF791,
ZNF814, ZNF839, ZNF843, ZNF844, ZNF865, ZNF875, ZRSR2, ZSCAN21, ZSCAN22, ZSCAN25, ZSCAN30, ZSCAN32, ZSCAN9, ZSWIM5

Down-regulated or lower (1442):
MRPS34, TCOF1, ESRRA, NTHL1, DNPEP, ARTN, TMEM268, C4orf46, INHBA, HELB, PTPMT1, AP5S1, PIGBOS1, BTN3A1, NUSAP1, ALKBH2, FXN, COQ9, PLPPR3, SECISBP2, CISD3, SLC35A3, RUBCNL, DLG1, GEMIN6,
SYCP2L, PPP5C, DNAJC18, SEC23IP, PYCARD, ANXA8L1, RFWD3, ELP3, SLC38A9, FAM107B, TP53RK, PNRC2, TXNDC11, TIFAB, PRP4K, AARS1, RRM1, ANKRD36, CALHM2, H2AC6, AIMP2, WDR48, GTF2IRD1, NUP107, CLN6,
COMMD7, DAGLA, PREB, NARS2, ELP6, ISCA2, CSF1R, CDK1, HNRNPK, CENPB, COL21A1, PPP6R1, KDELR3, SLC29A2, KIAA0586, PYCR3, MTFR1, DEPDC5, NUP35, CDK5RAP1, POLR2H, NXPE3, RASSF1, MICAL2, GINS1,
SRSF3, HNRNPD, AFMID, IQGAP2, PDS5B, CD81, TRIM65, CEP135, KCTD15, MLST8, SKA1, KPTN, CRLF3, METTL21A, BCL11A, XPO5, DDX11, PKN1, ZNF33A, GRAMD1B, SGK3, CCDC22, DDX1, DCTPP1, CMSS1,
SKA3, FBXO16, MPP3, CDCA3, RPP40, CEP164, POTEF, GK, APBB2, C9orf40, INO80C, WDR6, SRPK1, SLC30A9, B3GNT9, DCAF16, NCAPD3, COA3, PBRM1, DTYMK, VTA1, CYREN, TOE1, TSPAN4, ZWINT,
ZBTB33, CYB561D2, DHX40, DHCR7, TOX2, FAM161A, PBK, DBR1, ITGA4, SLCO4A1, DMAC2L, MPDU1, TXNDC5, PDK3, SLC25A11, HEATR3, EIF2B3, HNRNPL, IQCB1, HSPBP1, HMOX2, ADGRA2, RUMY4, SLC25A17, ARHGEF1,
EARS2, RBBP4, EHD4, METTL25, EMB, HOMER1, FZD9, QKI, DNAL1, PHIP, TFAP4, LILRA1, SFXN2, PLXNA2, DELE1, LMNB1, WDR19, PMEPA1, SLC25A21, CNKSR2, MAZ, DYNC1I2, UBXN8, RHOV, INSIG1,
ISCA1, MICU2, NR1D2, TAF1B, PARP4, ENTPD1, RNF207, PPP4R3A, DDX56, ADAM10, MFSD1, TIPIN, MS4A6A, FOXD2, NDFIP1, UBA6, PIGY, RUVBL1, NUP155, EMG1, L3MBTL3, ASB2, DENND6A, ICE2, TMEM243,
NEMP1, FANCI, DVL1, KDM2B, ADGRG5, SLC25A24, HNRNPAB, TMEM267, KDM1A, NCAPH, ZNF215, TEDC1, PRELID1, CLDN23, ASPSCR1, ZWILCH, ECT2, MBD4, KIFC3, UNG, CLSPN, SMIM11, YEATS4, SLC25A1, RPP25L,
SUMO2, ISOC1, GRK3, SRSF6, DCK, WDR76, PTGER2, KNL1, MAP3K5, WNT10B, MTR, TEAD4, GLCCI1, HSPD1, MCRS1, PYCR1, SLC25A10, PDCD11, SRSF2, INTS8, CAMSAP2, BCS1L, BTBD6, MFN1, FAM222A,
NOTUM, PCM1, ABCE1, JOSD1, FLNB, SORD, ATP6V0A2, HCFC1R1, TLCD3A, KIF7, MIS18A, UTP6, TPM1, ERBB4, NTN3, SRSF1, DMAP1, HES7, FUT4, ENTREP3, ACTL6A, MYBL2, LRRC45, SLC39A10, COQ7,
HPDL, PPP1R16B, AP1S3, NAT8, SLC19A1, ATAD5, ALG14, FKRP, GCLC, ERI1, MRPS26, ABHD11, PPY, CCDC91, WDR41, MYO10, INTS2, HDHD5, EXOSC10, RPUSD1, MAPK14, UBTF, SNX2, EIF4A2, EXOSC9,
POLR2J, NAGA, SLC22A15, ATP10D, ZNF692, TRMT61A, SPDL1, CSPP1, EEF1E1, GCA, PANK4, TRMT61B, MRPS2, CA8, RPUSD3, EIF6, CCDC71, ALMS1, FGD2, UTP18, WDR62, CUEDC1, BRCA1, ANKRD63, BAHCC1,
HNRNPR, OR2AG2, MCM6, LRIF1, POLD3, PSIP1, LIAT1, MLF1, HAT1, USP34, ABCF2, RABEPK, AAAS, RPS6KA4, GPR85, POLE2, RPS6KA3, COX14, ATAD3A, RFC3, EPB41L4A, CDK4, TRIM27, TLE1, TRIM59,
PYDC1, RELL2, AKAP1, RFXAP, TTK, CPSF2, STK32C, ACOD1, CZIB, KIAA1143, MCRIP2, SLC25A40, NUP98, RAD50, HMGXB4, GPSM1, LYRM2, HTATSF1, RAP2A, INTS10, TEC, RAB39A, NUP88, ZCCHC2, RBM19,
FASN, ALG10B, TUBGCP3, ANXA2, QTGAL, TP53BP1, DCAF17, CRYBG1, COPS7A, CENPM, SAFB, NHP2, SAPCD2, YDJC, POLR3E, MTIF2, DBF4B, POLD1, NHEJ1, IMPA2, DOCK10, PAIP1, USP32, TASOR, THEM6,
MTERF2, THOC5, GRSF1, NAT10, AK6, TRAPPC8, PTBP1, KHK, ZBTB14, LYRM7, RFC2, NEXN, H2AC25, SYS1, CUTC, SLC16A1, MLH1, THADA, SFR1, PYURF, MRPL40, SLC35D4, ATG7, PHF7, COPRS,
MED22, GTF3C2, TMEM106C, ERO1A, SPON2, HS6ST1, MYBBP1A, ZNF114, SELENOI, MSH6, PRR19, SCML2, PWP1, RAB11FIP3, RBM23, TONSL, POLD2, SMCO4, SLC17A9, ATRIP, RIBC2, FAM124A, GNB1L, LILRA2, CCDC182,
CLPX, THOC6, RUFY4, B9D2, HDAC2, SLC15A4, ANP32E, SLC43A3, TRMT10A, SV2B, TARS2, VAV3, HMBS, ACSL5, KCNK5, SNRPD2, MRTO4, TCERG1, DHX16, AHSA1, TNFSF10, ARHGEF39, RBFA, MRPL30, KLHL17,
PUM2, WDR36, CNOT1, GAS2L2, RGS10, AAMP, REXO4, CTBP2, DCUN1D5, PPP1R8, LZTS3, PUF60, PHTF1, SFXN4, STAM2, PPWD1, SLC2A4RG, SNX10, DNAJB12, PI4K2A, MPHOSPH9, CCHCR1, BMP2, AURKB, NUP188,
RNF167, E2F2, MATCAP1, VKORC1L1, FGF6, TSTD2, USP54, PRXL2C, KIF20B, GPR84, PTPRJ, GTF2H2, MAP3K9, ENO1, MCM5, KAT5, UBTD2, OR1F1, GNB5, NFS1, ACYP1, TTLL10, MSRB1, H2AC4, DGKG,
ZNF326, RRM2, STK26, DBNDD2, KIF2C, TEF, LSM11, TBL3, PAPSS1, MAPK12, DNAJC19, CENPE, NMRAL1, SEC22C, ZC3H12D, HTRA2, LARP1B, STOM, DHX15, SLFNL1, TMEM177, BNIP3L, CARS2, TEX19, CEBPE,
TEDC2, ESPL1, HJURP, UBE2K, PHF14, TOPBP1, PDCL3, TMT1B, DHX34, EIF4G2, RSKR, TMEM18, ADAP1, SLC71A2, BEND3, INTS6, UBE2G1, ZBTB21, CA2, C2CD5, ING3, AATF, RPP25, NOP56, GINS3,
DRD4, PROZ, RBBP7, CHAF1A, HNRNPM, DHRSX, SMCHD1, GPR68, DKC1, CFAP298, THAP1, TRIM14, HAUS7, SAC3D1, SEC14L3, PIGU, MCTP1, PTGES3, NFATC2IP, PPP1CC, RNASEH2B, HLTF, RAB3GAP1, PEX2, ZC3HC1,
CENPX, SETDB2, USP1, LZTFL1, MFHAS1, MED11, AK4, HSP90AB1, HERC1, PKMYT1, POLR3A, GPD1L, NELFE, NCOA5, JADE1, EIF1AX, EIF4EBP1, PFAS, ANKRD9, RBIS, ITPA, PDCL, KCNK7, PCDH1, INF2,
COA4, LPGAT1, METTL5, DYNLL1, CORO2A, OTUD4, CNOT7, FDFT1, STOML2, HIVEP2, BICDL1, TFR2, DOK3, SPAST, DSCC1, INTS7, LRRC34, EXD2, PWP2, GTF2H2C, TARS3, ZNF184, MRPL41, NTMT1, RGS16,
NREP, IWS1, KRTAP11-1, CD320, GAS1, TUBA1B, SASS6, CTPS1, NUP205, WWC1, LENG9, ATG3, NLN, CSTF2, THAP7, SF3B5, LPCAT2, MPLKIP, RABIF, NSMF, HAL, CRY1, C11orf98, TFRC, PAGR1,
SSNA1, CLEC11A, MELK, TIMM10, ENTR1, GPRC5A, DHX33, G3BP1, GNB4, RIN1, CWF19L1, EIF3B, EMILIN1, RNF225, LRRCC1, IMPDH1, PCNA, BUB1B, PDE4DIP, NSFL1C, EFNA4, ELP2, E2F8, SLC1A4, PRPS2,
BUD31, SAYSD1, PRR22, STRBP, XRN2, HAUS1, TRMT2B, H4C15, ANKRD36B, IQCE, ABHD18, TCF7L2, USP48, PNPLA1, SERBP1, MID1IP1, RASGRP2, PELI3, CDK5RAP2, FANCC, TAF1D, TIFA, PEX3, STX2, TIGD5,
NAE1, CDC25A, UBR7, RBMX, NOL12, TAC4, ELOVL6, ACRV1, PRIM2, PRKAR2B, SLC2A9, PGM2, UBA2, MTFR2, AKIP1, NOL4L, SLC1A5, MDFIC, IRAK3, PSME4, ARL6, SLC29A1, DDX17, LRP3, RNF138,
CETN3, SLC1A3, RPL7L1, MAP7D3, SMC5, TMEM160, UMAD1, RING1, RFC5, SLC3A2, HDLBP, ZNF22, REPS1, RNF227, KCNC3, USP46, IKBKB, H3-3B, CDC7, NCOA3, TLR4, SETD6, CLN3, ARHGAP19, VLDLR,
SMPD2, SLC38A2, EXOC6, DCBLD2, TTC27, ARAP3, MAT2A, WDSUB1, SETMAR, RAB3IP, SLC35F2, GNPNAT1, PRMT5, PEMT, SLC7A2, CILP2, NSMCE4A, CHMP2B, ANXA1, SH3PXD2B, MRGBP, ARL13B, SLC38A5, GAR1, ANO5,
TTC21B, SRI, RNASE6, LARP7, NKD1, DYNC1LI1, MCUR1, RPGR, GMNN, LRRC42, RCC2, TUBA1C, ICMT, RRP7A, ZNF511, KPNA2, DNAJC2, NCLN, TRPV1, MARVELD1, TARBP1, LSM12, JAG2, MEN1, INO80,
CHST4, PRKD3, CNPY3, MAPRE2, MYCL, TOMM34, C19orf73, COLGALT1, SMARCAD1, SRRT, TTC31, SSX2IP, CHRNA5, CLCN5, TUBB, TMEM64, LRRC75A, XPOT, TOP1MT, WNT7B, CBR1, FIBCD1, IRX3, SPHK2, RANGRF,
UBE2J1, TDRD7, CCNYL1, SNRNP25, BORCS7, GMPS, KDM1B, NOL10, ARL11, NGLY1, ERBIN, DDX54, RAD54L, TMEM87A, RBM28, DHRS9, NASP, TAX1BP1, DUS3L, CCDC77, EOGT, MCM4, TMEM62, GTF3A, SMARCA5,
TRMT13, FRMD4B, SLC25A19, IRF2BP2, PPIP5K1, TRPC4AP, USP13, POLR1E, RAB3A, INTS15, CCDC85B, SYTL3, SH2D3C, ZCCHC8, NBPF8, RANGAP1, FUT8, AMER1, ANAPC1, TRDMT1, CDHR5, PTPN4, TTC39C, KLF3, FANCG,
CXCL8, H2AX, ARSK, KCNJ11, DNLZ, STRIP2, TMEM168, GNL3, ING5, ISOC2, KNTC1, CD36, CARNMT1, SEPHS1, PSMG1, VPS13A, ATRAID, STK4, POP5, CSE1L, PRIM1, POLA2, BBIP1, AHI1, MRPL3,
NT5DC3, KLB, WDFY1, INTS13, TULP3, SWAP70, TOMM5, PBDC1, TYMS, TIA1, TYSND1, ARMCX5, GNL3L, ZNF70, AURKAIP1, AP3M2, ZNF689, DPEP3, KRIT1, RPL22L1, CCDC138, CBX2, RAB26, HNRNPA0, NEK8,
XYLT1, DENND4A, GPR18, POLR3C, STARD10, SLC26A2, PRDM10, DPEP2, NCAPG, HSPA4L, ZMYND19, TUBB4B, ALG12, DBN1, UBA3, MZF1, MRPL19, TMEM165, RASL11A, RPAP3, DUT, NOP16, C19orf81, TMEM60, CDC20,
ANKLE2, RAD51, PQBP1, TMEM158, DNAJA2, ZDHHC14, SLC16A7, RXRA, NIF3L1, PATZ1, CHST2, SCD, FAM135B, RNASEH1, MAPK8, PMF1-BGLAP, LRIG3, RAD18, OTUB1, IPO11, CKS2, ALKBH8, ZNF367, RRAGD, MTFP1,
SMG9, RBL1, MCEMP1, CHRAC1, NCAPH2, VAMP8, SREK1IP1, RIOX2, MED12, TSLIG3A, KDELR2, ABCB8, MMAB, TRIM28, PPP2R1B, LANCL2, LPCAT1, MMS22L, PRMT3, TSLIG3B, TOP2A, PGM3, UBL4A, ASPM, TANGO6,
UIMC1, TANK, GBGT1, CCDC167, TUBD1, LDHA, MRPS27, WEE1, KCNAB3, MAF1, AARS2, MRPS22, CLEC10A, PPP1R11, MYO19, COMMD8, GPR180, AMZ2, DTWD2, FAM76A, FUBP1, WDHD1, IMP4, ACTR6, TACR1,
SF3B1, OTULIN, IRF5, P2RY2, KNSTRN, MSH2, IPO8, ANP32B, ULBP3, GIMAP2, CEP162, IPO7, HDDC3, UBE2D4, FANCE, INTS3, FAM216A, SLC39A6, NEDD9, TMPO, SPNS2, CALR, METAP2, LSM14A, RRP12,
NPPA, SLC2A4, MTHFD2, CLDN12, PCNT, HILPDA, PPCDC, TROAP, PM20D2, RABL3, PLD6, BOD1, SAMD1, MBNL3, ADSS2, BNIP1, NDC1, EZH2, CDT1, KIF11, PET117, SMARCB1, DIPK1B, RINT1, HIRIP3,
SMARCC1, CGB7, LMAN2L, RCC1, MSH3, DEK, POP7, RILPL2, PPM1G, APEX1, SPG21, H1-3, WNT6, PKN3, ERLIN2, NCBP1, H2AC11, ZNF202, MEX3B, KIF3A, RABGGTB, UNC93B1, POT1, FBXO21, PABPN1,
ZNF787, ETV4, ADM5, HNRNPF, RAD51D, DLX3, DCAF6, B3GLCT, LRP12, OFD1, CCDC34, GEN1, NUP85, PHF19, CCDC18, P2RY1, SLC2A5, FTSJ3, SLFN11, MS4A7, SIVA1, PRPS1L1, SETD7, PLK4, SNUPN,
SEL1L3, FIZ1, ANKRD33B, TPD52, SAP30, ACSL3, TRMO, DHRS13, ANLN, EXOSC3, PARD3, ARL6IP6, HAUS6, PNOC, RBM12, CDK2, RRP9, OTUB2, SEH1L, GRWD1, SLC7A1, HOOK2, CDCA7L, ORC5, TMEM38B,
CLPB, SETD4, MEPCE, SMAD2, DPH5, ELAC2, CCT7, EEF1AKMT1, PIGO, CNPY4, STXBP5L, E2F1, MCM3, GTSE1, ENTPD6, PWWP3A, DDN, PAQR4, MCMBP, PNISR, ZC3H14, TJP2, LILRB2, MCM8, MYDGF,
COQ3, BMP6, TEX10, ACTR5, AGL, BFAR, UPRT, WDR38, EPB41, MCM7, RRAD, SHLD2, MDN1, CENPN, TADA2A, SLC25A12, RHOU, SLC35A1, CHCHD4, CITED2, PPIP5K2, NOL9, CPNE8, CHMP7, BRIP1,
STX18, TMEM39B, STK11IP, TLNRD1, APOL1, H1-5, HNRNPH3, CYP51A1, LARS2, PCGF6, FKBP4, NUDT3, USP12, DNAJA1, MAD2L1, DPY19L1, DNAJC5, AKR7L, CTTN, MED24, H3C7, SERP1, SAXO6, DCTN6, SCAMP5,
POLR3B, CCNA2, ZNF33B, COL15A1, FBXO41, PDCD2, SPIN4, CPOX, PTGES2, SYNGAP1, ATP11C, TDP1, DPH2, ROCK2, PKP4, PRR5L, DYRK3, DAPP1, ENTPD7, PDPK1, GPRIN1, CLTCL1, TFDP2, RPE, CHEK1,
MRPL36, PRKAR2A, TEX15, TUBGCP4, SYNGR2, H2BC26, SLC25A15, SRPK3, CEP128, PPP1R3E, STIM2, MX2, DCAF1, BLM, DZANK1, SLC27A4, CRYZ, SYNCRIP, NT5C, L2HGDH, CHAF1B, GINS2, TSPAN3, OTULINL, RPF2,
TAF4B, OIP5, EIF2B5, HAUS8, CASP3, OVOL3, SDC4, IFI35, KCNA3, MCM10, TTLL12, KIF1B, ATAD2, RDH10, RRAGB, TSEN2, ARHGAP11A, ALDH1B1, ARL4A, TAF5, RAB33B, THTPA, ORMDL2, ZNF438, SNU13,
MRE11, UTP11, CASP2, DAZAP1, FSD1L, PAFAH1B1, MIIP, TNS1, RFX5, FNBP4, METTL4, APOO, UBE2S, SOWAHD, TDG, DHFR, PERCC1, PIGB, NEK4, CYP20A1, KIF24, THBS4, HNRNPLL, BMS1, RPUSD4,
ANKLE1, CENPI, HYAL3, RFX8, HNRNPH1, SPC25, IGSF10, ZNF587B, CLCN6, GALK2, GEMIN2, KIF15, NUP214, ABCB10, MTRF1, DOC2A, ANAPC13, AURKA, CUL2, SARS2, METTL1, SNX5, CCNB2, GLIS2, MRPL58,
ZC3H4, RALA, IFI16, GTPBP8, SF3B3, SFMBT1, ZFAT, MYCBP2, LRRC20, PYROXD1, DNAAF5, HNRNPA3, CCNQ, ANKRD13B, UBA5, COQ2, CHLSN, TRIP13, ROS1, HAGHL, POLR1A, ITPK1, CHEK2, CFAP100, SLF2,
PAXIP1, YARS2, SFMBT2, PUS7, EEA1, KPNB1, SPART, MRPS35, METTL8, CDC45, ZNF248, H1-4, ADAMTS1, SNX14, SLAMF8, MBTPS1, SPAG1, DIMT1, UBE3D, VCF2, NABP2, CAPN2, SMYD5, XYLB, MRPL12,
SLF1, PSPH, C1GALT1C1, BTN3A2, DHODH, GBA1, PPIL2, MYB, PARP2, CD244, RYK, PPP1R14A, PLAC8, RAD51AP1, ASRGL1, CYB5R5, PPID
